Organism: Homo sapiens
Source: Harmonizome dataset Tahoe Therapeutics Tahoe 100M Perturbation Atlas
Set type: drug perturbation
Association: gene-drug perturbation associations by differential expression of gene following drug perturbation
Measurement: gene expression by RNA-seq

Increased expression (100):
- FN1 (fibronectin 1)
- CENPF (centromere protein F)
- MDM2 (MDM2 proto-oncogene)
- SERPINE2 (serpin family E member 2)
- TMTC2 (transmembrane O-mannosyltransferase targeting cadherins 2)
- HIVEP3 (HIVEP zinc finger 3)
- ENO1 (enolase 1)
- DSCAM (DS cell adhesion molecule)
- KMT2E (lysine methyltransferase 2E (inactive))
- DSPP (dentin sialophosphoprotein)
- CD109 (CD109 molecule)
- SMAD3 (SMAD family member 3)
- KLF5 (KLF transcription factor 5)
- ARHGAP5 (Rho GTPase activating protein 5)
- GPC6 (glypican 6)
- NUCKS1 (nuclear casein kinase and cyclin dependent kinase substrate 1)
- SYNE2 (spectrin repeat containing nuclear envelope protein 2)
- IFI16 (interferon gamma inducible protein 16)
- RAPGEF2 (Rap guanine nucleotide exchange factor 2)
- BIRC6 (baculoviral IAP repeat containing 6)
- ZNF292 (zinc finger protein 292)
- DDX3X (DEAD-box helicase 3 X-linked)
- UBE2D3 (ubiquitin conjugating enzyme E2 D3)
- YWHAZ (tyrosine 3-monooxygenase/tryptophan 5-monooxygenase activation protein zeta)
- FMN1 (formin 1)
- CCNL1 (cyclin L1)
- ASCC3 (activating signal cointegrator 1 complex subunit 3)
- FER (FER tyrosine kinase)
- PIK3C3 (phosphatidylinositol 3-kinase catalytic subunit type 3)
- TBC1D22A (TBC1 domain family member 22A)
- REV3L (REV3 like, DNA directed polymerase zeta catalytic subunit)
- CHD9 (chromodomain helicase DNA binding protein 9)
- ZNF207 (zinc finger protein 207)
- GNAS (GNAS complex locus)
- CDC73 (cell division cycle 73)
- GPBP1 (GC-rich promoter binding protein 1)
- ANKIB1 (ankyrin repeat and IBR domain containing 1)
- NLGN1 (neuroligin 1)
- EGLN1 (egl-9 family hypoxia inducible factor 1)
- NIBAN2 (niban apoptosis regulator 2)
- ERBIN (erbb2 interacting protein)
- ARCN1 (archain 1 coat protein complex I subunit delta)
- STK24 (serine/threonine kinase 24)
- SCAF11 (SR-related CTD associated factor 11)
- GPCPD1 (glycerophosphocholine phosphodiesterase 1)
- BBX (BBX high mobility group box domain containing)
- SRGAP1 (SLIT-ROBO Rho GTPase activating protein 1)
- IGF1R (insulin like growth factor 1 receptor)
- CD55 (CD55 molecule (Cromer blood group))
- B4GALT5 (beta-1,4-galactosyltransferase 5)
- TRRAP (transformation/transcription domain associated protein)
- KIF13B (kinesin family member 13B)
- CLMN (calmin)
- RNF149 (ring finger protein 149)
- HNRNPU (heterogeneous nuclear ribonucleoprotein U)
- SEPTIN9 (septin 9)
- SASH1 (SAM and SH3 domain containing 1)
- HERC4 (HECT and RLD domain containing E3 ubiquitin protein ligase 4)
- BRAF (B-Raf proto-oncogene, serine/threonine kinase)
- NCOA7 (nuclear receptor coactivator 7)
- SPPL3 (signal peptide peptidase like 3)
- RAD51B (RAD51 paralog B)
- DYRK1A (dual specificity tyrosine phosphorylation regulated kinase 1A)
- MON2 (MON2 regulator of endosome-to-Golgi trafficking)
- MAPK1 (mitogen-activated protein kinase 1)
- ARRDC3 (arrestin domain containing 3)
- WDR26 (WD repeat domain 26)
- YAP1 (Yes1 associated transcriptional regulator)
- SND1 (staphylococcal nuclease and tudor domain containing 1)
- FMNL2 (formin like 2)
- BRD4 (bromodomain containing 4)
- KLF7 (KLF transcription factor 7)
- NPTN (neuroplastin)
- PFKFB4 (6-phosphofructo-2-kinase/fructose-2,6-biphosphatase 4)
- MAGI2 (membrane associated guanylate kinase, WW and PDZ domain containing 2)
- ZMYND8 (zinc finger MYND-type containing 8)
- TCF12 (transcription factor 12)
- SRPK2 (SRSF protein kinase 2)
- JAK1 (Janus kinase 1)
- AP1G1 (adaptor related protein complex 1 subunit gamma 1)
- HIF1A (hypoxia inducible factor 1 subunit alpha)
- ABTB2 (ankyrin repeat and BTB domain containing 2)
- AHNAK (AHNAK nucleoprotein)
- ACTN4 (actinin alpha 4)
- SKIC3 (SKI3 subunit of superkiller complex)
- ATXN1 (ataxin 1)
- PITPNC1 (phosphatidylinositol transfer protein cytoplasmic 1)
- RFC3 (replication factor C subunit 3)
- RPLP0 (ribosomal protein lateral stalk subunit P0)
- RUNX1 (RUNX family transcription factor 1)
- TPD52 (tumor protein D52)
- TAX1BP1 (Tax1 binding protein 1)
- PUM1 (pumilio RNA binding family member 1)
- ZFP91 (ZFP91 zinc finger protein, atypical E3 ubiquitin ligase)
- TMEM131 (transmembrane protein 131)
- AP2B1 (adaptor related protein complex 2 subunit beta 1)
- PTK2 (protein tyrosine kinase 2)
- SERPINB1 (serpin family B member 1)
- WDPCP (WD repeat containing planar cell polarity effector)
- UTRN (utrophin)

Decreased expression (100):
- FTL (ferritin light chain)
- TXNRD1 (thioredoxin reductase 1)
- VIM (vimentin)
- PABPC1 (poly(A) binding protein cytoplasmic 1)
- GAPDH (glyceraldehyde-3-phosphate dehydrogenase)
- TMSB10 (thymosin beta 10)
- ITGB1 (integrin subunit beta 1)
- HSP90B1 (heat shock protein 90 beta family member 1)
- MT2A (metallothionein 2A)
- STC1 (stanniocalcin 1)
- AKAP12 (A-kinase anchoring protein 12)
- LAMB3 (laminin subunit beta 3)
- HSPA5 (heat shock protein family A (Hsp70) member 5)
- HSP90AA1 (heat shock protein 90 alpha family class A member 1)
- NDRG1 (N-myc downstream regulated 1)
- JMJD1C (jumonji domain containing 1C)
- IGF2 (insulin like growth factor 2)
- HSPD1 (heat shock protein family D (Hsp60) member 1)
- SERPINE1 (serpin family E member 1)
- PKM (pyruvate kinase M1/2)
- RPS6 (ribosomal protein S6)
- KYNU (kynureninase)
- LOXL2 (lysyl oxidase like 2)
- GOLGA4 (golgin A4)
- PTMA (prothymosin alpha)
- RPL11 (ribosomal protein L11)
- NALF1 (NALCN channel auxiliary factor 1)
- DNAJC5 (DnaJ heat shock protein family (Hsp40) member C5)
- EFNA5 (ephrin A5)
- MED13L (mediator complex subunit 13L)
- KRT17 (keratin 17)
- TRIO (trio Rho guanine nucleotide exchange factor)
- SMYD3 (SET and MYND domain containing 3)
- ANKRD11 (ankyrin repeat domain 11)
- ANXA2 (annexin A2)
- SOD2 (superoxide dismutase 2)
- RPS16 (ribosomal protein S16)
- ZFC3H1 (zinc finger C3H1-type containing)
- GLS2 (glutaminase 2)
- CANX (calnexin)
- NF1 (neurofibromin 1)
- ITCH (itchy E3 ubiquitin protein ligase)
- RACK1 (receptor for activated C kinase 1)
- ZEB1 (zinc finger E-box binding homeobox 1)
- RBMS3 (RNA binding motif single stranded interacting protein 3)
- FBF1 (Fas binding factor 1)
- PTPN12 (protein tyrosine phosphatase non-receptor type 12)
- ZFP36L1 (ZFP36 like 1 zinc finger CCCH-type)
- RIGI (RNA sensor RIG-I)
- RNF145 (ring finger protein 145)
- FBXO11 (F-box protein 11)
- SERPINA1 (serpin family A member 1)
- SMG1 (SMG1 nonsense mediated mRNA decay associated PI3K related kinase)
- SBF2 (SET binding factor 2)
- CCDC88A (coiled-coil and HOOK domain protein 88A)
- HNRNPA2B1 (heterogeneous nuclear ribonucleoprotein A2/B1)
- BRIP1 (BRCA1 interacting DNA helicase 1)
- RPL37A (ribosomal protein L37a)
- ARHGAP32 (Rho GTPase activating protein 32)
- AK1 (adenylate kinase 1)
- SPARC (secreted protein acidic and cysteine rich)
- P4HB (prolyl 4-hydroxylase subunit beta)
- ARF4 (ARF GTPase 4)
- ZMYM2 (zinc finger MYM-type containing 2)
- SLC39A11 (solute carrier family 39 member 11)
- LMNA (lamin A/C)
- IGF2BP2 (insulin like growth factor 2 mRNA binding protein 2)
- ZNF638 (zinc finger protein 638)
- COL6A3 (collagen type VI alpha 3 chain)
- UBA6 (ubiquitin like modifier activating enzyme 6)
- SPTBN1 (spectrin beta, non-erythrocytic 1)
- TRA2A (transformer 2 alpha homolog)
- SEMA3C (semaphorin 3C)
- MMP12 (matrix metallopeptidase 12)
- SEMA5A (semaphorin 5A)
- KCNMA1 (potassium calcium-activated channel subfamily M alpha 1)
- ARHGEF12 (Rho guanine nucleotide exchange factor 12)
- PDE10A (phosphodiesterase 10A)
- C1D (C1D nuclear receptor corepressor)
- CALR (calreticulin)
- CRIM1 (cysteine rich transmembrane BMP regulator 1)
- PDE4D (phosphodiesterase 4D)
- CHD1 (chromodomain helicase DNA binding protein 1)
- CSDE1 (cold shock domain containing E1)
- SKAP2 (src kinase associated phosphoprotein 2)
- RAB10 (RAB10, member RAS oncogene family)
- CCND1 (cyclin D1)
- RPLP1 (ribosomal protein lateral stalk subunit P1)
- ZC3HAV1 (zinc finger CCCH-type containing, antiviral 1)
- ANO6 (anoctamin 6)
- USP3 (ubiquitin specific peptidase 3)
- ARIH1 (ariadne RBR E3 ubiquitin protein ligase 1)
- NIPBL (NIPBL cohesin loading factor)
- MSN (moesin)
- SLC25A37 (solute carrier family 25 member 37)
- IGFBP3 (insulin like growth factor binding protein 3)
- F3 (coagulation factor III, tissue factor)
- HMGA2 (high mobility group AT-hook 2)
- GLIS3 (GLIS family zinc finger 3)
- MYCBP2 (MYC binding protein 2)

Gene set: Methotrexate_NCI-H2122
Methotrexate perturbation in NCI-H2122 cell line (Tahoe Therapeutics)
